Set: OB-46-IM27_0.1uM
Species: Homo sapiens
Database: Harmonizome dataset NIBR DRUG-seq U2OS MoA Box Gene Expression Profiles
Description: Dose=0.1uM, N-[2-[[3-[2-(3-chloroanilino)pyrimidin-4-yl]pyridin-2-yl]amino]ethyl]acetamide (Novartis, 24986839)
Link: https://pubchem.ncbi.nlm.nih.gov/compound/24986839
Set type: drug perturbation
Association: gene-drug perturbation associations by differential expression of gene following drug perturbation
Measurement: gene expression by RNA-seq

Increased expression (2):
BLVRB, MVP
